# CPC001 VCAP 6H-bapta-am-10.0

Organism: Homo sapiens
Source: Enrichr library LINCS L1000 Chem Pert
Set type: genes differentially expressed after treatment with a drug or compound
Resource: https://clue.io/

Up-regulated or higher (12):
APPBP2, ARL4C, CDC25B, CDC45, CDHR1, CILP, GRN, PSMA7, RSU1, SPAG7, TLCD3A, ZNF821

Down-regulated or lower (6):
KRT12 AGRN SLC29A1 MELK MYL9 OXCT1
